Down-regulated Genes In The Heart Of Dox Treated FRDAkd Mice After 4 Wk Rescue GSE98790
Mus musculus, Enrichr library HDSigDB Mouse 2021

Study: GSE98790
Set type: gene signatures collected for Huntington's disease research
Resource: https://www.hdinhd.org/

Genes (114):
- Mapk14 (mitogen-activated protein kinase 14)
- Ube3b (ubiquitin protein ligase E3B)
- Mkks (McKusick-Kaufman syndrome)
- Slc17a7 (solute carrier family 17 (sodium-dependent inorganic phosphate cotransporter), member 7)
- Adam19 (ADAM metallopeptidase domain 19)
- Ptprs (protein tyrosine phosphatase receptor type S)
- Fam234a (family with sequence similarity 234, member A)
- Atpaf2 (ATP synthase mitochondrial F1 complex assembly factor 2)
- Lims2 (LIM and senescent cell antigen like domains 2)
- Nfix (nuclear factor I/X)
- Cycs (cytochrome c, somatic)
- Flvcr2 (feline leukemia virus subgroup C cellular receptor 2)
- Ano10 (anoctamin 10)
- Srl (sarcalumenin)
- Nfil3 (nuclear factor, interleukin 3, regulated)
- Abra (actin-binding Rho activating protein)
- Creld2 (cysteine-rich with EGF-like domains 2)
- Xbp1 (X-box binding protein 1)
- Atxn2 (ataxin 2)
- Stip1 (stress-induced phosphoprotein 1)
- Oplah (5-oxoprolinase (ATP-hydrolysing))
- Flt1 (FMS-like tyrosine kinase 1)
- Slc41a3 (solute carrier family 41, member 3)
- Afmid (arylformamidase)
- Pabpc4 (poly(A) binding protein, cytoplasmic 4)
- Mlxipl (MLX interacting protein-like)
- Arhgef19 (Rho guanine nucleotide exchange factor 19)
- Hcn2 (hyperpolarization-activated, cyclic nucleotide-gated K+ 2)
- Scube2 (signal peptide, CUB domain, EGF-like 2)
- Cds1 (CDP-diacylglycerol synthase 1)
- P4ha1 (procollagen-proline, 2-oxoglutarate 4-dioxygenase (proline 4-hydroxylase), alpha 1 polypeptide)
- Lmtk2 (lemur tyrosine kinase 2)
- Bag3 (BCL2-associated athanogene 3)
- Aldh4a1 (aldehyde dehydrogenase 4 family, member A1)
- Rpl23 (ribosomal protein L23)
- Trpc4ap (transient receptor potential cation channel, subfamily C, member 4 associated protein)
- Pxmp2 (peroxisomal membrane protein 2)
- Akap7 (A kinase anchor protein 7)
- Gtpbp2 (GTP binding protein 2)
- Gnb3 (guanine nucleotide binding protein (G protein), beta 3)
- Gchfr (GTP cyclohydrolase I feedback regulator)
- Mif4gd (MIF4G domain containing)
- Ulk2 (unc-51 like kinase 2)
- Camk2b (calcium/calmodulin-dependent protein kinase II, beta)
- Cog6 (component of oligomeric golgi complex 6)
- Cryba4 (crystallin, beta A4)
- Entpd4 (ectonucleoside triphosphate diphosphohydrolase 4)
- Zmiz2 (zinc finger, MIZ-type containing 2)
- Dpy30 (dpy-30, histone methyltransferase complex regulatory subunit)
- Ldhd (lactate dehydrogenase D)
- Nacc2 (nucleus accumbens associated 2, BEN and BTB (POZ) domain containing)
- Psma3 (proteasome subunit alpha 3)
- Sptbn1 (spectrin beta, non-erythrocytic 1)
- LTO1 (ABCE maturation factor)
- Hspa1a (heat shock protein family A (Hsp70) member 1A)
- Rhobtb2 (Rho-related BTB domain containing 2)
- Scn4b (sodium channel, type IV, beta)
- Syvn1 (synovial apoptosis inhibitor 1, synoviolin)
- Tnnt1 (troponin T1, skeletal, slow)
- Tbc1d10c (TBC1 domain family, member 10c)
- Klf7 (Kruppel-like transcription factor 7 (ubiquitous))
- Pcyt1a (phosphate cytidylyltransferase 1, choline, alpha isoform)
- Ybx2 (Y box protein 2)
- Slc24a3 (solute carrier family 24 (sodium/potassium/calcium exchanger), member 3)
- Mybpc3 (myosin binding protein C, cardiac)
- Tpp2 (tripeptidyl peptidase II)
- Dct (dopachrome tautomerase)
- Fbxl22 (F-box and leucine-rich repeat protein 22)
- Acss2 (acyl-CoA synthetase short-chain family member 2)
- Slc25a38 (solute carrier family 25, member 38)
- Ubc (ubiquitin C)
- Mreg (melanoregulin)
- Pgm5 (phosphoglucomutase 5)
- Ghr (growth hormone receptor)
- Fam76a (family with sequence similarity 76, member A)
- Fxn (frataxin)
- Mybpc2 (myosin binding protein C, fast-type)
- Otop1 (otopetrin 1)
- Ccnd2 (cyclin D2)
- Dcakd (dephospho-CoA kinase domain containing)
- Kcnk3 (potassium channel, subfamily K, member 3)
- Smtn (smoothelin)
- Mcf2l (mcf.2 transforming sequence-like)
- Akap8l (A kinase anchor protein 8-like)
- Dpp8 (dipeptidylpeptidase 8)
- Notch4 (notch 4)
- Sptb (spectrin beta, erythrocytic)
- Cdkn1a (cyclin dependent kinase inhibitor 1A)
- Cep85 (centrosomal protein 85)
- Sort1 (sortilin 1)
- Igsf1 (immunoglobulin superfamily, member 1)
- Acy3 (aminoacylase 3)
- Aqp1 (aquaporin 1)
- Lynx1 (Ly6/neurotoxin 1)
- Dnaja4 (DnaJ heat shock protein family (Hsp40) member A4)
- Srrm2 (serine/arginine repetitive matrix 2)
- Cdc14b (CDC14 cell division cycle 14B)
- Wif1 (Wnt inhibitory factor 1)
- Kmt5a (lysine methyltransferase 5A)
- Dnajb2 (DnaJ heat shock protein family (Hsp40) member B2)
- Ctnnal1 (catenin alpha like 1)
- Lrp11 (low density lipoprotein receptor-related protein 11)
- Rarb (retinoic acid receptor, beta)
- Nrbp2 (nuclear receptor binding protein 2)
- Nomo1 (nodal modulator 1)
- Dag1 (dystroglycan 1)
- Art5 (ADP-ribosyltransferase 5)
- Ubap2l (ubiquitin-associated protein 2-like)
- Cnksr3 (Cnksr family member 3)
- Pex6 (peroxisomal biogenesis factor 6)
- Camta2 (calmodulin binding transcription activator 2)
- Pfkl (phosphofructokinase, liver, B-type)
- Gucd1 (guanylyl cyclase domain containing 1)
- Kcnip2 (Kv channel-interacting protein 2)
